Organism: Homo sapiens
Source: Enrichr library LINCS L1000 Chem Pert
Set type: genes differentially expressed after treatment with a drug or compound
Resource: https://clue.io/

Up-regulated or higher (26):
ALDOA, BPHL, CTSH, CXCL8, DDIT4, DST, EIF2S3, EMX2, GSDME, IL32, KRT23, LOC100505650, MAL, NRCAM, PAM, PCK2, PRSS23, QPCT, RCN1, RHOQ, SCG5, SCGB2A1, TRAF5, TRIM22, USP6NL,
ZMIZ1

Down-regulated or lower (55):
- AKAP7 (A-kinase anchoring protein 7)
- BAG3 (BAG cochaperone 3)
- BCL2 (BCL2 apoptosis regulator)
- BZW2 (basic leucine zipper and W2 domains 2)
- CA2 (carbonic anhydrase 2)
- CFD (complement factor D)
- CITED2 (Cbp/p300 interacting transactivator with ED-rich tail 2)
- CREB1 (cAMP responsive element binding protein 1)
- CSGALNACT1 (chondroitin sulfate N-acetylgalactosaminyltransferase 1)
- DNAJC12 (DnaJ heat shock protein family (Hsp40) member C12)
- DPYSL2 (dihydropyrimidinase like 2)
- EFEMP1 (EGF-like fibulin extracellular matrix protein 1)
- EMP1 (epithelial membrane protein 1)
- EPHA3 (EPH receptor A3)
- FAM234B (family with sequence similarity 234 member B)
- FCER1A (Fc epsilon receptor Ia)
- FHL1 (four and a half LIM domains 1)
- FHL2 (four and a half LIM domains 2)
- H1-2 (H1.2 linker histone, cluster member)
- H2AC6 (H2A clustered histone 6)
- H2BC12 (H2B clustered histone 12)
- H2BC12L (H2B clustered histone 12 like)
- HEBP1 (heme binding protein 1)
- HLA-DQA1 (major histocompatibility complex, class II, DQ alpha 1)
- HOPX (HOP homeobox)
- HOXC6 (homeobox C6)
- IGHD (immunoglobulin heavy constant delta)
- IGHM (immunoglobulin heavy constant mu)
- IGKV1-5 (immunoglobulin kappa variable 1-5)
- IGKV4-1 (immunoglobulin kappa variable 4-1)
- IGL (immunoglobulin lambda locus)
- IGLJ3 (immunoglobulin lambda joining 3)
- IGLV2-23 (immunoglobulin lambda variable 2-23)
- IGLV3-19 (immunoglobulin lambda variable 3-19)
- JCHAIN (joining chain of multimeric IgA and IgM)
- KCNK1 (potassium two pore domain channel subfamily K member 1)
- LXN (latexin)
- MAGEA12 (MAGE family member A12)
- MAGEA3 (MAGE family member A3)
- MAGEA6 (MAGE family member A6)
- MAGEB2 (MAGE family member B2)
- MYB (MYB proto-oncogene, transcription factor)
- MYC (MYC proto-oncogene, bHLH transcription factor)
- NNMT (nicotinamide N-methyltransferase)
- NRIP1 (nuclear receptor interacting protein 1)
- NUDT11 (nudix hydrolase 11)
- OLFM4 (olfactomedin 4)
- PERP (p53 apoptosis effector related to PMP22)
- PLA2G2A (phospholipase A2 group IIA)
- PRKAR2B (protein kinase cAMP-dependent type II regulatory subunit beta)
- SERPINA3 (serpin family A member 3)
- SRI (sorcin)
- STMN1 (stathmin 1)
- TMSB15A (thymosin beta 15A)
- TSPAN13 (tetraspanin 13)

Gene list: LJP007 MCF7 24H-SB-216763-10
